Organism: Homo sapiens
Source: Enrichr library RNAseq Automatic GEO Signatures Human
Set type: genes differentially expressed between conditions of a GEO RNA-seq study

Up-regulated or higher (250):
AARS1 ABCA3 ABCC9 AC093838.4 ACAT1 ADAR ADGRG6 AKAP12 ALDH1A3 ALOX5 ANKRD1 ANXA3 APOL6 AREG ARHGAP29 ARL6IP1 ASNS ASPH ASPM ATF3 ATP8B1 AURKA AXL BIRC5 BMF
BMPER BST2 BTBD3 BTC BUB1 C18orf54 C19orf33 C4A CAMSAP3 CCDC85C CCNA2 CCNB1 CDC20 CDCA3 CDCA8 CDH6 CDH8 CDK10 CDKN2D CELF2 CENPE CH507-42P11.8 CHST9 CICP14 COL4A3
CRACD CRYM CYLD CYP24A1 DCDC2 DDIT4L DDX10 DDX60 DDX60L DEPDC1 DHRS2 DHX58 DKK1 DLGAP5 DNAH12 DNMBP DSCAML1 DTX3L ECI2 EDNRA EGR1 EHF EIF2AK2 EPB41L2 EPCAM
EPSTI1 EREG ESPL1 ESRP2 EZR F2R F3 FAM111B FGF5 FLRT2 FLRT3 FMN2 FOSL1 FOXA1 FOXL1 FOXM1 GINS1 GLDC GOLT1A GPR87 GPRC5A GSDMB GSX2 H1-0 H1-2
HELZ2 HERC5 HERC6 HHIP HJURP HMGA1 HMMR IER2 IFI27 IFI44 IFI44L IFI6 IFIH1 IFIT1 IFIT2 IFIT3 IFIT5 IFITM1 IFITM3 IL18 INPP5D IQGAP3 IRF7 IRF9 ISG15
JAG1 KCNJ8 KCTD12 KIF12 KIF14 KIF20A KIF2C KIF5C KIRREL3 KISS1 KITLG KPNA2 KRT7 LACTB2 LAMC2 LAP3 LPAR1 LTBP1 LTBP3 LURAP1L LY6E LYPD1 MAL MAP2 MAPK8IP3
MAT2A MBP MGST1 MITF MMP7 MOK MT1E MT2A MX1 MX2 MYC MYO5B MYRIP NDC80 NEDD4L NEURL1B NPNT NRBP2 NTN4 NTRK2 NUF2 OAS1 OAS2 OAS3 OASL
ODC1 OXCT1 PARP12 PARP14 PARP9 PEAR1 PEG10 PHF19 PITPNM3 PKIB PLK1 PNP PNPT1 PPL PRR16 PSG1 PSG3 PTCHD4 RANGAP1 REC8 RHPN1 RIGI RP11-106M3.2 RP11-10O17.1 RP11-274B21.1
RTN1 SAMD9 SAMD9L SAMHD1 SAV1 SCEL SCN5A SEC14L1 SERPINB7 SERPINE2 SH3RF1 SHFL SHH SIGLEC15 SLC25A39 SLC44A2 SLC44A3 SLC7A5 SLFN11 SNX5 SOX17 SPAG5 SPG7 SPIRE1 SQLE
SULT1C2 SVEP1 SYT16 TENT4B TEP1 TERT TJP2 TK2 TM4SF1 TMEM40 TMEM94 TOP2A TPX2 TRHDE TRIM14 TRIM25 TRIM59 TRNP1 TTK UBE2L6 UPK1B USP18 XAF1 ZNF185 ZNF337

Down-regulated or lower (250):
AMPH, ENC1, ANXA6, RCAN1, DCHS2, MMP2, SLC39A14, CNN1, TAGLN, PTGIS, SORBS2, MAP3K8, GRIN2D, HCK, NID1, TSPAN14, JAZF1, TRIM16, NNMT, RCN1, STK17A, COL16A1, ITGB3, CFH, PDZK1IP1,
TSPAN33, TGFBR1, DACT1, RAI14, ENPP2, CXCL6, GCLM, ATP2B4, OXSR1, USP40, TNS1, BCHE, COL1A1, FN1, NRP1, PAM, PGK1, SSR1, ENPP1, SQSTM1, C3, EIF4EBP2, XKR7, MESD, ADAM12,
FOXC1, SUSD4, SPOCD1, PFKFB3, CGNL1, DDIT4, PTK2B, GNA15, TRIM24, SLC2A10, LCP1, OLFML2A, ITM2B, ACTA2, TKT, DPYSL2, CCL2, LYN, PAX8, FAM234A, IL6, RETREG1, PAMR1, AKR1B1, TCEAL9,
DHCR24, EDA2R, CXCL1, MSN, LARGE1, SCG5, NRP2, HMCN1, PRMT6, SFRP2, CLEC4E, STC2, PRICKLE2, NFKB1, CMTM3, TXNDC12, TPM2, MPZL1, DGKI, LDHA, THBS2, AMPD3, IKBIP, TMEM178B, GPC4,
MT-CO1, CAT, MORF4L2, USB1, GPX8, KIAA1549L, GOLGA4, RFLNA, FRK, SLC7A2, CCDC80, TCEAL8, JDP2, BPGM, SV2B, JAM3, LFNG, C1QTNF1, DUSP10, GLIPR1, IGDCC4, CTHRC1, VCL, PAPSS2, KCTD4,
CSF2, LOXL1, GALNT12, DSE, TPP1, ABAT, SRPX, ECM1, INSIG1, IGF2, CALD1, COL4A1, ITGA1, LUM, ARHGAP31, ABHD2, LRRC15, SLC7A14, DEPP1, PLBD2, SCIN, CD274, ADPGK, CRKL, CALU,
ADAMTSL1, DPYSL4, CLTA, DRAM1, SAA1, MGMT, CAV1, AQP1, HEG1, CA12, HSPB8, TNFSF10, CDKN1C, GPR68, IL1R1, ITGA5, THBS1, SAA2, DAB2, POSTN, LIMS1, HMOX1, SERPINH1, PCDHGC3, RNF144B,
PIM2, APBA1, CXCL12, SDC4, MARCKS, ITGA11, ARRDC4, ADAM10, RNF144A, SPARC, COL4A2, FKBP9, PDIA6, BNC1, CYTL1, B3GNT7, EXOC5, P3H2, MMP15, MYL9, AMZ1, IFNGR1, BMP4, POU2F2, ADAMTS14,
ADGRB2, TNIP1, LEF1, TSPAN18, SOD2, TRIM16L, TGFBI, ZC3H12A, FOXD1, LOX, GDNF, PAPPA, CXCL8, MFSD2A, HMG20A, SLC43A3, RASGRP1, CXCL5, NAPA, SLC35G1, ABCC6, CDHR1, KIRREL1, CD276, SHC3,
LOXL2, MLEC, WNT5A, SLC2A3, PIK3R3, TLL2, PIGV, IGFBP3, P4HA2, OR12D2, SPNS1, ENPEP, CYP1B1, RAB27A, NQO1, IL1A, QPRT, LRRN3, FTH1, GREM1, STX12, SLC16A6, LDAF1, MXRA7, KCNMA1

Set: Disruption Exocyst Podocyte Dysfunction GSE127736 1
Study: GSE127736
